Organism: Homo sapiens
Source: Harmonizome dataset Tahoe Therapeutics Tahoe 100M Perturbation Atlas
Set type: drug perturbation
Association: gene-drug perturbation associations by differential expression of gene following drug perturbation
Measurement: gene expression by RNA-seq

Increased expression (100):
NAMPT, CXCL8, HSP90B1, EFNA5, NAP1L1, PTMA, ASPH, HNRNPA2B1, GDA, SPAG9, HSPA5, HSP90AB1, GBE1, ENO1, TRIO, PRRC2C, PGK1, ELL2, NPM1, HSPD1, NUP58, HNRNPU, BZW1, RPS12, RPL26,
KMT2C, AGFG1, EPB41L3, EIF1, HNRNPA1, FAM13A, RPL37A, MCL1, ZNF292, PKM, HSP90AA1, RPS3, CANX, PM20D1, RPS6, RTN4, USP9X, KMT2E, BTAF1, ERO1A, ATP13A3, ITGB1, LUC7L3, PABPC1, SCD,
GOLGA4, MATR3, OGA, TXNRD1, DNAJC5, RNF145, CRIM1, CENPF, PJA2, TPM3, NEK7, RPL12, PPP1R3C, NCKAP1, RPL4, HIF1A, HELZ, ESYT2, YWHAE, GARS1, TPR, ERRFI1, LIMCH1, GRAMD1B, CXCL1,
RBM39, KTN1, WSB1, CALR, LDHA, SPTBN1, MXI1, BIRC6, RBPJ, TAF1D, WDR43, DDX3Y, RPL23, WAC, EZR, DDIT4, UBA6, KDM3A, ANKRD11, EEF1A1, HNRNPH1, WDR45B, NUCKS1, RPS8, ANXA1

Decreased expression (100):
- CD55 (CD55 molecule (Cromer blood group))
- FN1 (fibronectin 1)
- PLCB1 (phospholipase C beta 1)
- PDE4D (phosphodiesterase 4D)
- PDE3A (phosphodiesterase 3A)
- PSD3 (pleckstrin and Sec7 domain containing 3)
- CDH13 (cadherin 13)
- IGFBP3 (insulin like growth factor binding protein 3)
- DPP10 (dipeptidyl peptidase like 10)
- P3H2 (prolyl 3-hydroxylase 2)
- PITPNC1 (phosphatidylinositol transfer protein cytoplasmic 1)
- PLEKHA5 (pleckstrin homology domain containing A5)
- PRKN (parkin RBR E3 ubiquitin protein ligase)
- LSAMP (limbic system associated membrane protein)
- DOCK4 (dedicator of cytokinesis 4)
- WARS1 (tryptophanyl-tRNA synthetase 1)
- NCKAP5 (NCK associated protein 5)
- MAML3 (mastermind like transcriptional coactivator 3)
- VCL (vinculin)
- ADGRD1 (adhesion G protein-coupled receptor D1)
- ANTXR1 (ANTXR cell adhesion molecule 1)
- ADAMTS6 (ADAM metallopeptidase with thrombospondin type 1 motif 6)
- NRCAM (neuronal cell adhesion molecule)
- SEMA3A (semaphorin 3A)
- COL5A2 (collagen type V alpha 2 chain)
- PDE7B (phosphodiesterase 7B)
- ADARB2 (adenosine deaminase RNA specific B2 (inactive))
- AGAP1 (ArfGAP with GTPase domain, ankyrin repeat and PH domain 1)
- LAMA5 (laminin subunit alpha 5)
- UNC5D (unc-5 netrin receptor D)
- PDLIM5 (PDZ and LIM domain 5)
- IMMP2L (inner mitochondrial membrane peptidase subunit 2)
- GLIS3 (GLIS family zinc finger 3)
- SMOC1 (SPARC related modular calcium binding 1)
- GAPDH (glyceraldehyde-3-phosphate dehydrogenase)
- SPOCK1 (SPARC (osteonectin), cwcv and kazal like domains proteoglycan 1)
- MAP7 (microtubule associated protein 7)
- SMAD2 (SMAD family member 2)
- CYP1B1 (cytochrome P450 family 1 subfamily B member 1)
- NHS (NHS actin remodeling regulator)
- SMYD3 (SET and MYND domain containing 3)
- TTC28 (tetratricopeptide repeat domain 28)
- KIAA0825 (KIAA0825)
- DOCK5 (dedicator of cytokinesis 5)
- AUTS2 (activator of transcription and developmental regulator AUTS2)
- CTNND2 (catenin delta 2)
- RAD51B (RAD51 paralog B)
- TM4SF1 (transmembrane 4 L six family member 1)
- SLC2A13 (solute carrier family 2 member 13)
- PALLD (palladin, cytoskeletal associated protein)
- RTN1 (reticulon 1)
- ANK3 (ankyrin 3)
- CADM2 (cell adhesion molecule 2)
- PBX1 (PBX homeobox 1)
- SOX6 (SRY-box transcription factor 6)
- TBXT (T-box transcription factor T)
- XYLT1 (xylosyltransferase 1)
- PCDH15 (protocadherin related 15)
- PAPPA (pappalysin 1)
- EXT1 (exostosin glycosyltransferase 1)
- ZSWIM6 (zinc finger SWIM-type containing 6)
- PDE1A (phosphodiesterase 1A)
- ITPK1 (inositol-tetrakisphosphate 1-kinase)
- CREB5 (cAMP responsive element binding protein 5)
- TMEM178B (transmembrane protein 178B)
- NPAS2 (neuronal PAS domain protein 2)
- PRICKLE1 (prickle planar cell polarity protein 1)
- PDE1C (phosphodiesterase 1C)
- ATP5F1B (ATP synthase F1 subunit beta)
- SLC7A11 (solute carrier family 7 member 11)
- PRG2 (proteoglycan 2, pro eosinophil major basic protein)
- OGDH (oxoglutarate dehydrogenase)
- PAPPA2 (pappalysin 2)
- FOXK1 (forkhead box K1)
- RANBP17 (RAN binding protein 17)
- NTN4 (netrin 4)
- CTIF (cap binding complex dependent translation initiation factor)
- RPH3AL (rabphilin 3A like (without C2 domains))
- CLMP (CXADR like cell adhesion molecule)
- PCDH9 (protocadherin 9)
- BCAS3 (BCAS3 microtubule associated cell migration factor)
- ESM1 (endothelial cell specific molecule 1)
- TENM3 (teneurin transmembrane protein 3)
- DHRSX (dehydrogenase/reductase X-linked)
- RAB31 (RAB31, member RAS oncogene family)
- FRMD4B (FERM domain containing 4B)
- CACNA2D3 (calcium voltage-gated channel auxiliary subunit alpha2delta 3)
- DDX60 (DExD/H-box helicase 60)
- PTPRM (protein tyrosine phosphatase receptor type M)
- NCAM2 (neural cell adhesion molecule 2)
- FLNA (filamin A)
- ZBTB20 (zinc finger and BTB domain containing 20)
- HDAC8 (histone deacetylase 8)
- TFPI2 (tissue factor pathway inhibitor 2)
- NRG1 (neuregulin 1)
- NT5C2 (5'-nucleotidase, cytosolic II)
- FBXL17 (F-box and leucine rich repeat protein 17)
- INTS6 (integrator complex subunit 6)
- CUX1 (cut like homeobox 1)
- EPC2 (enhancer of polycomb 2)

Gene set: Edoxaban (tosylate monohydrate)_NCI-H460
Edoxaban (tosylate monohydrate) perturbation in NCI-H460 cell line (Tahoe Therapeutics)
